Organism: Homo sapiens
Source: Harmonizome dataset LINCS L1000 CMAP Signatures of Differentially Expressed Genes for Small Molecules
Set type: small molecule perturbation
Association: gene-small molecule associations by differential expression of gene following small molecule perturbation
Measurement: gene expression by L1000 assay

Increased expression (44):
- 1060P11.3
- ANK3 (ankyrin 3)
- ATF4 (activating transcription factor 4)
- BANK1 (B cell scaffold protein with ankyrin repeats 1)
- CARS1 (cysteinyl-tRNA synthetase 1)
- CDA (cytidine deaminase)
- CRYAB (crystallin alpha B)
- CXCL14 (C-X-C motif chemokine ligand 14)
- DAPK1 (death associated protein kinase 1)
- DNAJA3 (DnaJ heat shock protein family (Hsp40) member A3)
- DUSP22 (dual specificity phosphatase 22)
- EIF5 (eukaryotic translation initiation factor 5)
- FAM117A (family with sequence similarity 117 member A)
- FOXO1 (forkhead box O1)
- GADD45B (growth arrest and DNA damage inducible beta)
- GJA1 (gap junction protein alpha 1)
- GOLGA8A (golgin A8 family member A)
- GSAP (gamma-secretase activating protein)
- HMG20B (high mobility group 20B)
- HPGD (15-hydroxyprostaglandin dehydrogenase)
- HSPA2 (heat shock protein family A (Hsp70) member 2)
- ITGAE (integrin subunit alpha E)
- MALL (mal, T cell differentiation protein like)
- ME1 (malic enzyme 1)
- MSN (moesin)
- MSX1 (msh homeobox 1)
- MTCL1 (microtubule crosslinking factor 1)
- MYOF (myoferlin)
- NES (nestin)
- NNMT (nicotinamide N-methyltransferase)
- NXN (nucleoredoxin)
- PACSIN2 (protein kinase C and casein kinase substrate in neurons 2)
- PDLIM1 (PDZ and LIM domain 1)
- PGGHG (protein-glucosylgalactosylhydroxylysine glucosidase)
- PPIE (peptidylprolyl isomerase E)
- PRKCQ (protein kinase C theta)
- PYCR1 (pyrroline-5-carboxylate reductase 1)
- RBM6 (RNA binding motif protein 6)
- REXO2 (RNA exonuclease 2)
- ST6GALNAC5 (ST6 N-acetylgalactosaminide alpha-2,6-sialyltransferase 5)
- TNNT1 (troponin T1, slow skeletal type)
- TSKU (tsukushi, small leucine rich proteoglycan)
- VEGFA (vascular endothelial growth factor A)
- XAF1 (XIAP associated factor 1)

Decreased expression (44):
SPINK1 GPR137B DHRS2 RRM2 UGT2B28 MAFB STC1 GLUL HACD2 CPE ADGRG2 TFRC ACAT2 SPARC EPHX1 ALDOB SLC12A2 HGF MYH11 FN1 MDK PNMA1 TP53 MSH6 HMOX1
IL13RA1 REG1A KIFBP TFDP1 DNAJC15 SCAND1 AHR CDCA4 IFNGR1 CCNE2 SOX4 SERINC5 SGCB ANPEP TMX4 ASCL1 MPO RFC5 ATP2B1

Set: BRD-K90382497_GW-843682X_BT20_24_h_3.33_um
